# Tryptamine

Organism: Homo sapiens
Source: Enrichr library LINCS L1000 Chem Pert Consensus Sigs
Set type: genes differentially expressed after treatment with a drug or compound
Resource: https://maayanlab.cloud/sigcom-lincs/#/Download

Up-regulated or higher (247):
KAT2B, FBLN1, PRDX2, ASS1, PRKAR2B, MINPP1, VCAM1, AKR1B10, ADIRF, PPP1R7, RNASE1, ADRA2A, CCN3, PPARG, PTGDS, SERPINA6, APOBEC3G, TPSAB1, AKR1C2, HAT1, SLC2A6, PON2, TXNRD1, LMNA, SFN,
EPHX1, IQSEC1, IFT25, CYP4B1, SRGN, SLC6A8, LY6E, MYBL1, DNAJC12, PDZK1, RPA3, TMEM165, NEFH, TST, TAC1, FGFR2, NDP, JCHAIN, BLVRB, SST, PDCD10, AKR1C3, TSPAN13, FBXO9, SLC35G2,
STMN2, DYNLT1, HSPB8, TBC1D16, TSKU, PFN2, INPP5A, SELENBP1, FRZB, PLXNB2, ATP2B2, EFHD2, POP7, NPY1R, TOB1, CD40, GMPR, LDOC1, P4HTM, THAP11, S100A2, PPP1R3C, SEZ6L2, ABCC4, FGFR3,
STC1, CHN1, NBL1, ANPEP, TPSB2, DAXX, NAV3, LYRM1, PLA2G4A, SEMA4C, FDPS, ZFP36L1, FTH1, HOXB2, PUDP, TIPARP, HMGN4, CD36, CYB5A, SNCG, FAH, TNNT1, PIR, FIS1, MAGED1,
TMT1A, ARNT2, TUBA4A, ID2, PFKM, PPA2, CCL4, STUB1, LAMP5, C2CD2, RIT1, STC2, GPR137B, LYZ, SLC30A1, SNAP25, COA3, ENPP2, RAB13, ARG2, SSBP2, CLEC3B, S100P, TCEAL9, BEX1,
PLA1A, ANXA4, STK26, TAX1BP3, MOSPD1, MYC, WNT5A, CXCL13, SERPINB6, COL14A1, TSPYL1, MDK, AKR1C1, QPCT, CYP1B1, PDGFC, DAAM2, GSTA1, HPGD, MAMLD1, LPIN2, PDE1A, HNMT, PHGDH, UROD,
ADGRL4, HLA-DPB1, NOTCH2, SYT1, SLC7A8, PRSS3, CRISP3, CFB, PENK, DEFB1, ACOT7, DCLK1, CPB1, RAP2B, CADPS2, TNFRSF21, STEAP1, SPON2, LRRC17, HSPA8, PITPNC1, IFI35, RAB9A, RTN1, NMNAT2,
TCIM, HMGN3, CTBP2, MAOA, G6PD, ABCB6, AKR7A2, NCKAP1, CCL19, LIPA, GPNMB, TSC22D3, SLC16A4, IFT27, CEACAM7, HES1, NQO1, RGS1, CLIC2, SLC3A1, EIF1B, TMBIM1, CPM, KIAA0930, AHR,
AQP1, SERPINI1, CAPZA2, APOLD1, LRIG1, GPD1L, ABLIM3, LEPR, CHEK2, XCL1, GULP1, PJA1, MT1F, CHGB, COXFA4, CRYM, CPA3, ID1, ACKR1, GATA2, DHCR24, SUV39H1, AKR7A3, DBI, TMEM106B,
LPL, HOPX, G0S2, DHRS11, PPOX, PYCARD, GNG11, TMEM14B, QPRT, PLIN2, LYPD1, HMOX1, CBS, KCNK3, RAI2, GREM1, PMM1, MT1M, AQP3, DUSP5, TM4SF1, CD52

Down-regulated or lower (247):
ABCA1, ABHD17B, ABLIM1, ACKR3, ACTA2, ACTG2, ACTN1, ADAM28, ADGRE1, AGTPBP1, AKAP12, ALDH1A3, ALDH7A1, ANO1, ANOS1, ANXA3, ANXA6, ARHGAP32, ARHGDIB, ASPM, AZIN1, B4GALT6, BHLHE41, BMI1, BMP7,
C1QTNF3, CASP10, CASP2, CBFB, CCN1, CCN2, CD14, CD200, CD34, CEMIP, CEP55, CHD7, CLIP1, CLPX, COG7, COL10A1, COL11A1, COL5A2, COL9A2, COL9A3, COMP, COPA, CX3CR1, CXADR, CXCL3,
CXCL5, CYB5R2, CYP24A1, DDX21, DDX3Y, DHFR, DHRS2, DLST, DMD, DNAJC10, DNTT, EDN3, EEF2, EGR1, EIF1AY, EIF2S3, ENO2, EPCAM, EPYC, ERBB4, F2R, FABP7, FBN2, FCGBP, FERMT2,
FGF1, FLI1, FNDC3B, FOSL1, FXYD6, GAB2, GABPB1, GAP43, GBP2, GFAP, GLUL, GPR37, GRAMD2B, GTPBP4, HACD1, HBEGF, HIGD2A, HIPK3, HLA-DQA1, HOMER3, HS3ST1, HSP90B1, IER2, IFRD2, IGFBP2,
IKBKE, IL18, INHBA, INPP5D, IRS2, ISG20, JUN, KBTBD11, KCNN4, KDM5D, KHDRBS3, KIF14, KIF1B, KIF20A, KIF3B, KIF5C, LAIR1, LAMA4, LAPTM5, LIG4, LIMCH1, LIPG, LITAF, LMNB1, LOXL2,
LRRC15, LYN, MAP7, MAPRE2, MLXIP, MMP12, MMP3, MPHOSPH8, MSRB2, MTR, MTUS1, MXRA5, MYB, MYL9, MYO6, NCBP1, NEBL, NINJ1, NOX1, NPIPB3, NR1I2, NR3C1, OLR1, OXA1L, OXTR,
P2RX4, PADI2, PALLD, PAWR, PCDH9, PCM1, PCNX4, PDE4B, PDPN, PELI2, PGGHG, PGGT1B, PIK3R4, PJA2, PKP2, PLA2G2A, PLAUR, PLCB4, PLIN3, PLOD2, PMAIP1, PMP2, PODXL, POSTN, POU4F1,
PPFIBP1, PPP1R13L, PRKCQ, PRMT1, PROM1, PROX1, PRPF4, PSMB7, PTBP2, PTCH1, PTPRZ1, PUF60, PXDN, RALGDS, RBM34, RCAN1, RNF130, RPS4Y1, RSRC2, RUBCNL, RUNX1, SBNO1, SCGB2A2, SCRG1, SERPINA3,
SERPING1, SET, SHTN1, SLC12A2, SLC2A5, SLC39A14, SOBP, SORL1, SOX11, SOX4, SPAG6, SPARC, SRSF1, SRSF5, SSR3, STK38L, SULF1, SYNM, TAGLN, TARBP1, TBC1D1, TCP11L1, TESC, TF, TFF1,
TGFB1I1, THBS1, THBS2, TIGAR, TIMP3, TKTL1, TLE4, TMEFF1, TMOD3, TNC, TOMM20, TP53, TPD52, TPI1, TPM2, TTF1, U2AF1, U2SURP, USP9Y, YBX3, ZCCHC8, ZMAT3
